Organism: Homo sapiens
Source: Harmonizome dataset Tahoe Therapeutics Tahoe 100M Perturbation Atlas
Set type: drug perturbation
Association: gene-drug perturbation associations by differential expression of gene following drug perturbation
Measurement: gene expression by RNA-seq

Increased expression (100):
PLEC TGM2 GPRC5A BLCAP PODXL MEF2A BCL2L1 CEMIP LOC112694756 AOPEP CLU MYH9 SMAD3 LAMA5 HIVEP2 NAMPT TPM3 MYOF NCOR2 FNDC3B SRRM2 ESYT2 HSPA8 MPRIP TXNIP
DHRS3 PGK1 CD44 EZR DOCK5 ARRDC3 APLP2 HLA-C DHFR IFIT2 B4GALT5 PTK2 SEPTIN9 YBX3 NAB1 SCD ITGA2 SOX13 ECPAS CMIP NIBAN2 CEP250 OPTN EIF1 STAT3
AFAP1 FOXO1 FOXP1 NRIP1 NUMA1 EEF1A1 ABCA1 PPFIBP1 MEGF6 HSD17B2 ADAR ARHGAP23 ITGA5 SLK SLC2A1 RERE CDKN2A MKLN1 SLCO4A1 KDM2A FLNB ABTB2 EPHA2 SLC5A3 ANXA11
RNF145 ITGA3 MSN ANO6 MT1X H1-0 BARX2 NR3C1 GRB10 RICTOR RNF19B CRIM1 BNIP3L SLC6A6 RB1CC1 PRRC2C NHS YWHAZ ZNF638 TMF1 PICALM RAB22A ANXA2 DHX34 BCAR3

Decreased expression (100):
CD55, TIMP3, IL1RAPL1, DPYD, HSPA5, SLC35F3, INTS6, SULF1, ALCAM, KCNMA1, POTEF, GAPDH, FUT8, ADAMTS6, LDHA, RPS24, HIVEP3, S100A10, PTMA, TPT1, HMGA2, PSD3, CAV1, PDLIM5, ABI3BP,
ADAMTS16, RPS13, RPS21, STC1, HM13, PALM2AKAP2, RPS3, RPLP2, S100A2, RASAL2, YWHAB, RPS8, RPL11, TRIO, RPS25, SAMD9, HERC4, MBOAT2, GNAS, PHLDB2, RPS23, HSP90B1, AHNAK, RPL34, ST3GAL6,
C4BPB, PRSS23, ZSWIM6, GBE1, DIAPH3, NDRG1, RPL37A, S100A11, ENO1, THBD, RAD51B, EIF2S2, CRACDL, ZMYND8, RPS29, FTL, CDK6, SH3BGRL3, F3, RAB7A, LAMC2, RPLP1, RPL19, ANLN, SPINK5,
ARPC5, FRMD4B, CSMD2, SLCO1B3-SLCO1B7, RPL31, RPL35A, WDFY2, ANO1, TMSB10, ZEB1, CDH11, INPP4B, MTAP, RCOR1, UTRN, MYO10, ARF1, RUNX1, SMYD3, MORF4L2, VDAC1, DDX60, AFG2A, RPS19, SOX5

Gene list: Raltitrexed_Hs 766T
Raltitrexed perturbation in Hs 766T cell line (Tahoe Therapeutics)
